Set: Stem-Cell 48H Transduction Adenoviruses GSE142131 2
Species: Homo sapiens
Database: Enrichr library RNAseq Automatic GEO Signatures Human
Study: GSE142131
Set type: genes differentially expressed between conditions of a GEO RNA-seq study

Up-regulated or higher (250):
AC093616.4, ADAM17, AL513122.2, ANKH, ANKIB1, AP1S1, AP3M2, AREL1, ARFGEF1, ARL6IP5, ARMH4, ASPH, ATF6, ATF7IP, ATP5MK, ATP5PF, ATP6V1G1, BCL2L13, BLOC1S3, BMERB1, BMP2K, BP-21264C1.1, BPGM, BRF2, BSCL2,
BTG2, C5AR1, C8orf48, CCDC90B, CCSER2, CDH2, CDS2, CEBPZOS, CEND1, CEP120, CERKL, CGRRF1, CNOT6, CNOT7, COL5A2, COLEC12, COX7A2, CPEB4, CPXM2, CRYBB3, CSNK1G1, CSNK2B, CTD-2583A14.11, CTSB, CTSC,
CTSL, CYFIP2, DAD1, DCP1A, DCUN1D1, DCUN1D3, DEGS1, DNAJB6, DNAJC14, DNAJC16, DPH3, DPYSL3, DUSP4, DYNLT1, EFNA5, EIF1AD, EIF2AK3, ELAVL2, ERCC5, ERV3-1, EVI2A, FAM133B, FAM219A, FAM9C, FANK1,
FAS, FBXW7, FEZ1, FUT8, GALNT1, GBA1, GCC2, GDE1, GHITM, GLCE, GPR137B, GRB14, GRIN2C, GTF2B, GTF2E1, HDX, HERC5, HSPA13, HSPA4L, HTATIP2, HTRA1, INHBB, INKA2, IPO11, ITGA5,
KCNIP1, KRCC1, LAMA4, LAT2, LIMCH1, LIN7A, LL0XNC01-221F2.2, LNPK, LRRC66, LRRC8B, LRRTM2, M6PR, MAP2K6, METTL15, MICB, MIMS2, MIPEPP3, MLLT11, MMP2, MOSPD1, MT-ND1, MTRF1L, MTRNR2L1, MTRNR2L11, MTRNR2L12,
MTRNR2L8, MTURN, MUC4, NDUFS5, NECAP2, NETO1, NOMO1, NOP10, NPIPA2, NR1D2, NTAN1, NXPE3, OCRL, PCDHGA4, PDE4D, PEX19, PEX3, PFDN1, PFN2, PGAP1, PHAX, PHF6, PIEZO2, PILRB, PLEKHA8,
PLS3, PLXNA2, PODXL, POLE3, POLH, POLR2J3, POU4F1, PPP1R10, PRKAB2, PRUNE2, PRXL2A, PTCHD1, PTCHD4, PVRIG, RAB3GAP1, RAB9B, RASGRP3, RBM48, RGS16, RHOJ, RICTOR, RNF130, RNF152, RNF5, RP11-447L10.1,
RP11-51F16.8, RP11-611O2.3, RPL23AP82, RRM2B, SACM1L, SCARB2, SCD5, SCHIP1, SEL1L3, SENP2, SEPTIN14, SESN1, SESN3, SF3A3, SLFN11, SMN2, SPDYA, SPDYE15, SPDYE5, SPDYE6, SPP1, SPRED1, SPTLC1, SRGAP2B, SRPX2,
ST8SIA4, STAC, STAG3L4, STAG3L5P, STK17A, SUSD1, SUSD5, TAL1, TIGAR, TIMM22, TLR4, TMBIM1, TMEM144, TMEM167A, TMEM183A, TMEM260, TMEM263, TMEM35A, TMOD3, TMTC2, TMX2, TNFRSF10D, TNRC6B, TOMM6, TOR1AIP2,
TOX4, TP53INP2, TSPAN5, UBE2Q1, UBE2W, ULBP1, USP28, UTRN, VOPP1, VPS53, WLS, XKR6, XPNPEP3, ZDHHC13, ZDHHC14, ZFP62, ZKSCAN5, ZMAT2, ZNF117, ZNF254, ZNF532, ZNF561, ZNF654, ZNF695, ZNF75A

Down-regulated or lower (250):
AC002398.9, AC010547.9, AC255361.1, ACTC1, ADAMTSL4, ADGRE5, AGAP7P, ALDH16A1, ALDH1A1, AMPD2, ANTKMT, APOB, ARG2, ARHGAP23, ARHGAP27, ARHGAP4, ARHGEF19, ARID3A, ATG4B, ATG9B, B3GALT4, BACC1, BCAM, BCL6B, BGLAP,
BMS1P13, BRAT1, BST2, C16orf86, C19orf33, C3orf36, CACNB1, CAPG, CARS2, CASKIN2, CC2D1A, CCDC102A, CCHCR1, CCN4, CDC42EP1, CDCA4, CDH20, CDT1, CEP72, CH507-42P11.8, CHERP, CHTF18, CIB1, CISD3, CLEC4GP1,
CLN6, COL6A2, CPXM1, CROCC, CROCCP2, CRTC1, CTAGE4, CTDSP2, CYBC1, DDX54, DGKD, DNAAF19, DOT1L, DUSP7, EBF4, EBI3, EMC10, EML3, EML5, EPPK1, EXOC3L1, FAM110D, FCGR2B, FCGR2C, FCRL2,
FCRLB, FLVCR1, FOXD4L4, FOXO3B, GALT, GFOD1, GOLGA6L3P, GPD2, GRAMD1B, GRK2, GSDMD, GTPBP6, H2AX, HACL2, HDAC7, HIF3A, HMCN2, HOOK2, HOXA3, HPCAL1, HS3ST3A1, HSPA6, HSPA7, IER2, IL17RC,
INCENP, INO80E, INS-IGF2, IPO4, IRF3, ITPR2, ITPR3, KIF17, LAMB2, LFNG, LILRA6, LIMD2, LIN28A, LMTK1, LRG1, LRIG3, LSAMP, LSP1, LYPD6, LYPD6B, MAP3K6, MAP4K2, MCM2, MCM5, MCRIP2,
MEF2D, MLLT1, MLLT6, MRI1, MST1L, MTA1, MVK, MYBBP1A, MYO15B, NAB2, NBPF26, NCOR2, NFIX, NFYC, NICN1, NPHP4, NPIPA1, NRL, NRM, NT5C, NUDCD3, OBSL1, OGG1, PACS2, PAGR1,
PCIF1, PDE1A, PDLIM7, PDXK, PGAP3, PIP5K1C, PITX1, PKD1P1, PKD1P6, PLCB4, PLEC, PNKP, POLD1, PPFIA3, PPP1R13B, PPP1R35, PRDM6, PTPA, QTRT1, RAB11FIP3, RAD51AP1, RAPGEF3, RASIP1, RBM14, RBMS1P1,
RECQL4, RELL2, RFX1, RGL3, RGS12, RHOBTB2, RHPN1, RILP, RNF44, RP11-383G6.4, RP11-424C20.2, RP11-577H5.1, RP11-577H5.5, RP11-603J24.9, RP11-691N7.6, RP11-863K10.4, RPS6KA4, RPSAP19, RRP1, RSPH10B, RXRA, S100A3, SAMD10, SARM1, SBNO2,
SCARF2, SIPA1, SKI, SLC25A10, SLC29A2, SLC2A4RG, SLC46A1, SMPD2, SP6, SPINT1, SRM, SSTR1, STK11IP, STRN4, TACC3, TAMALIN, TBC1D10C, TBKBP1, TCOF1, TECR, TEN1-CDK3, TFEB, THOP1, TMC8, TMEM200B,
TMEM201, TMEM88, TMEM9, TMPRSS2, TNFAIP2, TNFSF12, TNRC18, TNS2, TRIM47, TYK2, UBA7, VANGL2, VILL, WDR5, WDR90, WDR93, WRAP73, ZC3H7B, ZNF385C, ZNF395, ZNF467, ZNF511, ZNF558, ZNF688, ZNF783
